Organism: Homo sapiens
Source: Harmonizome dataset Carcinogenome Chemical Perturbation Carcinogenicity Signatures
Set type: small molecule perturbation
Association: gene-small molecule perturbation associations by differential expression of gene following small molecule perturbation
Measurement: gene expression by L1000 assay

Increased expression (58):
- BTK (Bruton tyrosine kinase)
- UBQLN2 (ubiquilin 2)
- PPP1R13B (protein phosphatase 1 regulatory subunit 13B)
- CSK (C-terminal Src kinase)
- AMDHD2 (amidohydrolase domain containing 2)
- HERC6 (HECT and RLD domain containing E3 ubiquitin protein ligase family member 6)
- CARMIL1 (capping protein regulator and myosin 1 linker 1)
- MYLK (myosin light chain kinase)
- P4HTM (prolyl 4-hydroxylase, transmembrane)
- NUDT9 (nudix hydrolase 9)
- ABCC5 (ATP binding cassette subfamily C member 5)
- ABHD4 (abhydrolase domain containing 4, N-acyl phospholipase B)
- CGRRF1 (cell growth regulator with ring finger domain 1)
- DYRK3 (dual specificity tyrosine phosphorylation regulated kinase 3)
- VGLL4 (vestigial like family member 4)
- TERT (telomerase reverse transcriptase)
- GNAI1 (G protein subunit alpha i1)
- PRR15L (proline rich 15 like)
- RRS1 (regulator of ribosome synthesis 1)
- UBE2L6 (ubiquitin conjugating enzyme E2 L6)
- MAPKAPK5 (MAPK activated protein kinase 5)
- ADAT1 (adenosine deaminase tRNA specific 1)
- MAP3K4 (mitogen-activated protein kinase kinase kinase 4)
- CCNF (cyclin F)
- MEST (mesoderm specific transcript)
- SOCS2 (suppressor of cytokine signaling 2)
- POLE2 (DNA polymerase epsilon 2, accessory subunit)
- JADE2 (jade family PHD finger 2)
- HERC5 (HECT and RLD domain containing E3 ubiquitin protein ligase 5)
- TREM1 (triggering receptor expressed on myeloid cells 1)
- SSBP2 (single stranded DNA binding protein 2)
- LAMP5 (lysosome associated membrane protein 5)
- TIMM17B (translocase of inner mitochondrial membrane 17B)
- DSN1 (DSN1 component of MIS12 kinetochore complex)
- SH3D19 (SH3 domain containing 19)
- CD48 (CD48 molecule)
- PTK2 (protein tyrosine kinase 2)
- TPD52L2 (TPD52 like 2)
- GTPBP8 (GTP binding protein 8)
- ECD (ecdysoneless cell cycle regulator)
- GSTA3 (glutathione S-transferase alpha 3)
- SUMO4 (small ubiquitin like modifier 4)
- ZNF589 (zinc finger protein 589)
- SREK1IP1 (SREK1 interacting protein 1)
- TAF5 (TATA-box binding protein associated factor 5)
- CHEK2 (checkpoint kinase 2)
- POLR2H (RNA polymerase II, I and III subunit H)
- LYN (LYN proto-oncogene, Src family tyrosine kinase)
- HAND1 (heart and neural crest derivatives expressed 1)
- WNT6 (Wnt family member 6)
- LHFPL2 (LHFPL tetraspan subfamily member 2)
- CENPM (centromere protein M)
- DCPH1 (damage control phosphatase 1)
- GGA2 (golgi associated, gamma adaptin ear containing, ARF binding protein 2)
- PTCH2 (patched 2)
- CEP57 (centrosomal protein 57)
- PTGS2 (prostaglandin-endoperoxide synthase 2)
- ARID3B (AT-rich interaction domain 3B)

Decreased expression (51):
- LDHD (lactate dehydrogenase D)
- CCNB2 (cyclin B2)
- HMG20B (high mobility group 20B)
- CNDP2 (carnosine dipeptidase 2)
- PPP2R5E (protein phosphatase 2 regulatory subunit B'epsilon)
- UBE3C (ubiquitin protein ligase E3C)
- DNM1L (dynamin 1L)
- ISOC1 (isochorismatase domain containing 1)
- DHRS7 (dehydrogenase/reductase 7)
- TRIB3 (tribbles pseudokinase 3)
- CDC20 (cell division cycle 20)
- YTHDF1 (YTH N6-methyladenosine RNA binding protein F1)
- MAP7 (microtubule associated protein 7)
- WASHC4 (WASH complex subunit 4)
- GNAS (GNAS complex locus)
- SLC7A5 (solute carrier family 7 member 5)
- PCNA (proliferating cell nuclear antigen)
- HMGCS1 (3-hydroxy-3-methylglutaryl-CoA synthase 1)
- TCTN1 (tectonic family member 1)
- HAT1 (histone acetyltransferase 1)
- SLC25A13 (solute carrier family 25 member 13)
- GNA11 (G protein subunit alpha 11)
- SIM1 (SIM bHLH transcription factor 1)
- PRPF4 (pre-mRNA splicing tri-snRNP complex factor PRPF4)
- WRAP73 (WD repeat containing, antisense to TP73)
- SH3TC1 (SH3 domain and tetratricopeptide repeats 1)
- HDAC4 (histone deacetylase 4)
- TARBP1 (tRNA guanosine 2 -O-methyltransferase TARBP1)
- ATP6V0B (ATPase H+ transporting V0 subunit b)
- NGRN (neugrin, neurite outgrowth associated)
- TRAP1 (TNF receptor associated protein 1)
- LIG4 (DNA ligase 4)
- NDUFV1 (NADH:ubiquinone oxidoreductase core subunit V1)
- IMMT (inner membrane mitochondrial protein)
- ANGPTL8 (angiopoietin like 8)
- PPARGC1A (PPARG coactivator 1 alpha)
- ACSL3 (acyl-CoA synthetase long chain family member 3)
- DAB2 (DAB adaptor protein 2)
- KBTBD11 (kelch repeat and BTB domain containing 11)
- PAF1 (PAF1 component of Paf1/RNA polymerase II complex)
- MACF1 (microtubule actin crosslinking factor 1)
- CD1B (CD1b molecule)
- HLA-DMA (major histocompatibility complex, class II, DM alpha)
- TCEAL4 (transcription elongation factor A like 4)
- NLRP4 (NLR family pyrin domain containing 4)
- AZU1 (azurocidin 1)
- DNAJC10 (DnaJ heat shock protein family (Hsp40) member C10)
- FASTKD5 (FASTK mitochondrial RNA regulator 5)
- DNAJB6 (DnaJ heat shock protein family (Hsp40) member B6)
- GAA (alpha glucosidase)
- BPGM (bisphosphoglycerate mutase)

Gene list: CRCGN011_HEPG2_24H:I14
4,8-dihydroxy-2-quinolinecarboxylic acid 10.19 um perturbation at 24 h in HEPG2 (Carcinogenome)
